Organism: Mus musculus
Source: Enrichr library TF Perturbations Followed by Expression
Set type: genes differentially expressed after knockdown, knockout, mutation or overexpression of the named gene
Resource: http://www.ncbi.nlm.nih.gov/geo/

Up-regulated or higher (313):
Ndufs1, Isca1, Hsp90aa1, Hnrnpdl, Cyb5a, Calu, Mcts1, Rpl13a, Rps27a, Ghitm, Spcs3, Rpl11, Qdpr, Pdcl3, Psma2, Actr3, Rps24, Ctss, Ccng1, Ifrd1, Picalm, Ccl2, Tnfrsf12a, Rpl21, Ppp1cb,
Uqcrc2, Dnajb4, Rcan1, H2bc13, Pdia6, Atf4, Otud6b, Cav1, Hspe1, Col3a1, Hmgcs1, Rtn4, Got1, Rras2, Msn, Pno1, Ube2e1, H3f3a, Etfa, Pdha1, Ptma, Rpl34, Rpl9, Tax1bp3, Arl1,
Srsf5, Psmb4, Far1, Socs3, Gadd45g, Rab18, Rnf115, Cfl2, Eif5, Rpl39, Snx2, Cacybp, Smpx, Acat1, Mtx2, Gja1, Chchd2, Fkbp3, Apoo, Cat, Snap23, Ppia, Oaz1, Polr3k, Eif2s2,
Cs, Emc2, Fhl2, Pdia4, Pdlim5, Ppa1, Ndufa5, Eif3e, Hspa8, Hnrnpa2b1, Hspa5, Srgn, Rpl3, Nppa, Eef1a1, Npm1, Idh3a, Cdc42, Mgp, Rpl12, Fabp4, Cox17, Csrp3, Ctnna1, Dmxl1,
Tmsb4x, Hmgn1, Slmap, Dazap2, Dnajb9, Rpl14, Oat, Ankrd1, Pcna, Vcp, Psmd6, Psma7, Dnajb11, Rab2a, Ndufb6, Vps35, H3f3b, Mmadhc, Tmem70, Cpe, Sumo2, Polr2g, Paics, Pkia, Rpl35,
Cox6c, Rps5, Selenof, Ugp2, Srp19, Ier3, Scp2, Dbi, Rap1a, Rps20, Rbbp7, Psmd14, Dstn, MT2A, Eif4a2, Ehd4, Nppb, Aldh6a1, Sarnp, Vdac3, Nme2, Lamp2, Prnp, Tpm4, Sptssa,
Rpl36al, Rpl36a, Serinc1, Ccdc90b, Rpl23, Sem1, Xpo1, Gsn, Capza2, Apobec2, Rhoq, Taf13, Psma5, Rps15a, Tbcb, Ndufb3, Azin1, Ginm1, Ran, Ndfip1, Hadhb, Cd164, Rpl6, Malat1, Ppm1b, Adk,
H2bc4, Ddx5, Cetn3, Nexn, Vti1b, GVINP1, Cycs, Psmd12, Rhoa, Uqcrfs1, Arpc3, Dsp, Dnajc3, Sar1b, Rabggtb, Uba3, Rpl22, Mettl9, Rps23, Hsp90b1, Mdh1, Pdia3, Dynlt3, Cep20, Morf4l1,
Rpl4, Lamtor5, Sdcbp, Spp1, Psma4, Tomm20, Ivns1abp, Ccn2, Gyg1, Rpl35a, H1f2, Skp1, Nckap1, Cd81, Hmgb1, Hnrnpa3, Nptn, Coxfa4, Ssr3, Phyh, Myl6, Tmed2, Nucleolin, Tuba1b, Hnrnpk,
Prkar1a, Gcsh, Fhl1, Timm17a, Rab5a, Pacsin2, Erh, Morf4l2, Clic5, Cct6a, Hspd1, Mff, Pdhb, Pin1, Eif1, Rpl8, Rgs5, Micos10, Prdx3, Uqcrb, Eif4a1, Pln, Rpl10, H2az1, Prdx1,
Gsto1, Cct2, Esd, Mrps33, Rap1b, Canx, Laptm4a, Hnrnpf, Psma3, Rab1a, Nnt, Acadm, Rpl7, Ckmt2, Cnbp, Trappc6b, Dek, Manf, Sub1, Lilrb4a, Rps7, Neat1, Grn, Herpud1, Pomp,
Dld, Rpl5, Ero1a, Dcn, Dhx15, Sucla2, Slc25a4, Rpl15, Cd36, Rps26, Hint1, Srp14, Anxa5, Kpna2, Calm2, Rrad, Actg1, Corin, Lpl, Immp1l, Lum, Vbp1, Snrpe, Adam9, Pgk1,
Mbnl2, Septin7, Rps27l, Rps25, Myl12a, Psmc6, Timm23, Rheb, Hprt1, Sh3bgrl, B2m, Usp28

Down-regulated or lower (228):
Acaa2, Acadvl, Aco2, Acta1, Actb, Actc1, Actn2, Ak1, Aldoa, Alkbh7, Apbb1, Arhgdia, Asb2, Atp1a1, Atp1a2, Atp2a2, Atp5f1b, Atp5f1c, Atp5f1d, Atp5f1e, Atp5mc3, Atp5mf, Atp5mk, Atp5pd, Atp5po,
Atp6v0c, Bsg, C12ORF57, Calr, Capns1, Casq2, Cct7, Cdc34, Chchd10, Cisd3, Ckm, Cmya5, Comt, Coq8a, Cox4i1, Cox5b, Cox6a2, Cox7a1, COX8BP, Cpt1b, Creg1, Crip2, Cryab, Cst3, Ctsd,
Cyc1, Dag1, Ddit4, Des, Dnajc15, Drap1, Ech1, Eci1, Eef1a2, Eef2, Egln1, Eif3f, Eif3i, Eif3k, Eif5a, Eno3, Ephx2, Esr1, Etfb, Fabp3, Fam174b, Fau, Fitm1, Fth1, Fxyd1,
Gapdh, Get3, Got2, Gpc1, Gpx3, Gpx4, Gsta4, Gstk1, Gstm2, Gstp1, Hadha, Hcfc1r1, Hopx, Hrc, Hsp90ab1, Hspb1, Hspb6, Hspb7, Idh2, Idh3g, Inpp5a, Itgb1bp2, Ldb3, Ldha, Ldhb,
Lgals1, Lpin1, Macrod1, Map1lc3a, Map7d1, Mapkapk2, Mb, Mcrip2, Mfn2, Mknk2, Mrpl23, Mrpl30, Mrps21, Psap, Mybpc3, Myh6, Myh7, Myl2, Myl3, Myo18a, Myom1, Myoz2, Naa38, Ndufa1, Ndufa10,
Ndufa11, Ndufa12, Ndufa13, Ndufa3, Ndufa7, Ndufa8, Ndufa9, Ndufb10, Ndufb11, Ndufb2, Ndufb4, Ndufb5, Ndufb7, Ndufb8, Ndufb9, Ndufc1, Ndufs2, Ndufs3, Ndufs6, Ndufs7, Ndufs8, Ndufv1, Ndufv2, Ndufv3, Nrap,
Nudt8, Obscn, Ogdh, Oxct1, Park7, Pdk2, Pebp1, Pfkm, Pgam2, Pgp, Phb2, Pigq, Pink1, Pkm, Plec, Polr2k, Popdc2, Prdx2, Prdx5, Prpf19, Ptgds, Tns1, Pygb, Pygm, Rabac1,
Rpl10a, Rpl18a, Rpl19, Rpl27, Rpl28, Rpl36, Rpl3l, Rpl41, Rplp0, Rplp2, Rps10, Rps11, Rps14, Rps15, Rps17, Rps2, Rps28, S100a1, Sdhb, Sgca, Slc25a3, Slc25a39, Slc2a4, Smpd1, Snrk,
Snx17, Sorbs1, Sord, Sqstm1, Tacc2, Tcap, Tecr, Tesc, Tle5, Tma7, Tmem147, Tmem205, Tnnc1, Tnni3, Tpi1, Trim54, Ttn, Tuba4a, Tuba8, Uba52, Uqcr11, Uqcrc1, Use1, Usp2, Vegfb,
Vldlr, Wbp1, Wfs1

Gene set: ATF6 INDUCED MOUSE GSE8322 CREEDSID GENE 1473
Study: GSE8322
